Gene list: STAC2
Species: Homo sapiens
Database: Harmonizome dataset LINCS L1000 CMAP CRISPR Knockout Consensus Signatures
Description: SH3 and cysteine rich domain 2.  (NCBI Entrez Gene Database, 342667)
Link: https://ncbi.nlm.nih.gov/gene/342667
Set type: gene perturbation
Association: gene-gene associations by differential expression of gene A following perturbation of gene B
Measurement: gene expression by L1000 assay

Increased expression (249):
GAPDH, TM9SF3, VCAM1, HOPX, CDH1, ARHGEF12, AOC1, GSTO1, SOX9, ZDHHC6, GLO1, GLUD1, RPS5, GALNT1, LGALS3, KLK6, AKR7A2, ID4, CHN2, FGFR3, JCHAIN, HNMT, CRIP2, ENC1, SLC4A4,
ARG1, AKR7A3, TSPAN8, ECI2, SERPINA1, CRYL1, HTRA1, TARP, PLS3, HPGD, ANXA4, DCXR, BAMBI, CTNND1, GATM, GJA1, CTSH, RAD23B, SAR1B, SLC14A1, FGFR1, POLB, EVI2A, IDH2, APOBEC3G,
RPA3, TUBB2A, LGALS2, KLK10, AK4, TYRP1, CCNB1IP1, DSP, KLK8, SORD, AMDHD2, NUSAP1, CDKN3, CST7, MARCKSL1, PTTG1, TMEM14A, GPX2, TRIB2, KLK7, NR2F1, PRDX4, CENPU, NMU, SMYD2,
GLRX5, GALNT3, ADD3, FERMT1, EAPP, TMEM106C, NDUFB5, SMPDL3A, NCOA4, RPL36, CD48, EPHX1, KYAT3, GATA6, TMEM38B, FUCA1, FABP7, TPSAB1, PBLD, TMEM14B, NDP, TRAPPC2L, PID1, HSDL2, RNASE1,
PLGRKT, LTF, GZMA, COPS4, TNS3, MAD2L1, DIRAS3, ADI1, AGA, CPVL, PSMB3, HPRT1, NEK2, ARL3, ACSF2, COX15, EGR3, CAPG, UQCRQ, CEMIP, NPM3, ABCC4, CD2, GJB1, RGS10,
ECHS1, BANK1, IL2RB, COMMD8, MYRF, TCF21, SORL1, ACSL5, RHOC, CCL5, STEAP1, DCK, RFK, VPS26A, TCTN3, ITGAV, MED7, TMEM176A, EPHA4, H1-0, TMEM176B, SUPV3L1, PFDN5, PLAAT4, SNAI2,
EAF2, MAT2B, MXRA7, FXYD3, MICAL2, ACP3, SCD, TIMM9, PSMG2, KIFAP3, MCM6, CETN2, MSMO1, SDC1, DUSP22, FTH1, TMEM59, NHS, KCNE4, CTNNAL1, LORICRIN, MRPL48, PUF60, GFAP, CCR5,
ALDH6A1, WT1, PRKCI, SERPINE2, PPP2R3C, PLEKHF2, COX7A2L, EPCAM, GLB1L2, RPL29, NAT1, SGMS1, NDRG3, GNLY, TMEM106B, CSRP3, PTGDS, HMGCS2, TNKS2, RETREG3, SHLD2, TYMS, TST, MINPP1, RPP30,
COX5B, GZMB, SCRG1, GHITM, AIF1, CDCA4, CEBPA, ACTA2, SPTSSA, FCER1A, ITGB3BP, HSD11B2, CCNC, RAB33A, PPP2R5C, HAX1, SHTN1, ALOX5, PSPH, NPRL2, HEPH, HPF1, EFNB2, TYRO3, FRZB,
MPP1, LST1, NBL1, NSL1, NQO1, CLCN3, MOSPD1, GUCY2C, COX7B, CNIH1, SKIC8, UBL3, GGH, ANAPC15, GOLM1, CHKB, RPL26L1, DLEU1, CCNG1, CYP27B1, ASF1A, SKP1, SEC23A, TJP2

Decreased expression (248):
DNMT3A, FABP4, MAGEA3, TFPI2, HSPA1A, FN1, CD40, GUSBP3, MGLL, LCP1, FHL1, POLG2, PBX3, PXDN, TCIM, STC1, ACKR3, CUX1, GOLGA8A, RET, ANKRD11, APOD, PIP, SNHG14, NETO2,
CXCL1, TSPYL5, MX1, PRAME, NRCAM, CYP4B1, HSPB8, NR4A2, IRS2, MAGEA12, AKR1C2, CARMIL1, TENT5A, CPE, MMP3, CXCL8, PLCB4, SYNM, USP7, HEATR1, TNNC1, ADGRL2, GNAS, MTUS1, G0S2,
MCM2, CASP2, CTSZ, CRABP2, PNN, CFD, KDM5D, CD163, MYO1B, OSBPL10, MGP, CHRDL1, CXCL5, IFI16, SFRP1, CXCL6, L1CAM, CRYAB, COL15A1, MAGEA4, RABEP2, NBPF10, DDX3Y, CALCA, MFAP4,
BEX4, ARMCX3, MYH11, KRT13, RETREG1, ADAMTS1, TNC, ATP1A2, POLR3E, CHD9, SLC39A6, EEF1A2, SETBP1, DPT, NBEA, ARMCX2, SRSF10, MYO5C, MEOX2, PROM1, ZNF721, NELL2, IL1B, TFF1, TGM2,
RSRC2, ADIPOQ, SYNGR3, PLTP, PMP22, THBD, LAMB1, SLTM, DNAJC2, ZBTB20, PELI1, GALNT14, FNDC3B, RAB11FIP1, MVP, NOLC1, LIMCH1, KPNB1, HSPH1, CNOT4, IL6, EHD3, RGS5, CHGB, MBD1,
STAT6, GLUL, PRPF8, PHIP, SLC43A3, GABRE, ZNF423, CD36, POSTN, HIP1, MKNK2, RBMS1, PFKFB3, SYBU, CYB5R2, TLR2, CHD4, UCP2, LRRC37A3, FGB, ACKR1, CD93, SAMD4A, HNRNPA1, AKR1C1,
RPS4Y1, CHEK2, PCDH9, TLN1, CD55, AFF1, PAM, WDR19, PNISR, SCUBE2, FBN2, MYC, TPD52L1, KTN1, TAC1, DYNLL1, TGFBR3, GSPT1, JADE1, THSD7A, LAMP3, LRRFIP1, OXTR, SVIL, TTC28,
THBS4, EGFL6, IGF2R, PPP1R1A, SCAF4, CCND2, NINL, PTBP2, NOVA1, ALDH1A2, OLFM1, CSAD, TMCC1, NDN, MAGEA1, RBM25, GPC3, AKAP12, YBX3, TPBG, RFX7, FOXO1, DUSP4, MT1X, EPB41L3,
ZNF160, CACNA2D2, ISG15, SLC6A15, FABP5, BRD2, SPRR3, RBM26, AOC3, TBC1D9, NKTR, ANXA1, POLR2D, CELF2, GAL, ISG20, ASAP1, SORBS1, JMJD6, FZD10, ADAMTS3, OPHN1, BAG3, DDX21, IGF2BP3,
CDCP1, HNRNPDL, ARMCX1, DCHS1, NPIPB3, DMXL2, FBLN2, ESYT1, TGFBR2, ACACB, KYNU, ANGPT2, MAOA, SREK1, SH3BGRL3, TNFRSF10B, SACS, NOTCH2NLA, PLIN1, FLII, MLXIP, LUC7L3, MSN
